# 5-Fluorouracil 3385 mouse GSE1559 sample 3640

Organism: Mus musculus
Source: Enrichr library Drug Perturbations from GEO
Set type: genes differentially expressed after treatment with a drug or compound
Resource: http://www.ncbi.nlm.nih.gov/geo/

Up-regulated or higher (156):
2410002F23Rik, 5730408K05Rik, Abcg2, Abracl, Acin1, Anp32b, Anxa11, Apbb1ip, Arpc2, Atp5mk, Atp5pf, Atp6v1d, Brd4, Bud31, Capzb, Cbx6, Cd1d1, Cd9, Chd1, Chd4, Cox17, Cox6a1, Cox6c, Cox7a2, Cox7b,
Cox7c, Creg1, Crip1, Ctla2b, Ddit4, Ddx3y, Dock9, Eif3j1, Emp3, Eng, Epb41l4aos, Eprs1, Erdr1x, Ewsr1, Fcf1, Fubp1, Gapdh, Gm11353, Gm12693, Gm15772, Gm4354, Gm6570, Gnai2, Gng5, Gpd2,
Gsk3a, Gtpbp4, H2-L, H2-Q7, H2-T11-ps, Hnrnpa1, Hnrnpa2b1, Hnrnpd, Hsd17b11, Hspa4, Igtp, Irgm2, Itgb1, Kdelr1, Kmt2e, Lgals1, LOC100044627, LOC674800, Lsm14b, Ltb, Ly6a, Map7d1, Marchf7, Mark2, Pcm1,
Mef2d, Micos10, Midn, Mir142hg, Mrfap1, Mrpl30, Msn, Mxd4, Myh9, Napsa, Ndufa5, Nop10, Nr4a1, Paxbp1, Pcx, Phf23, Plk3, Polr2l, Pom121, Ppib, Prdx6, Ptbp3, Rab26os, Rabac1, Rbm17,
Rbm39, Rnasek, Romo1, Rpl13, Rpl18, Rpl21, Rpl22l1, Rpl23a, Rpl27a, Rpl34, Rpl36, Rpl36a, Rpl37, Rpl41, Rpl5, Rpl7, Rplp1, Rps10, Rps11, Rps17, Rps19, Rps23, Rps24, Rps26, Rps27rt,
Rps28, Rps3a1, Rps5, Rrbp1, S100a6, Safb, Sbds, Sertad1, Slc31a1, Slc7a5, Smad4, Snrpe, Sp1, Srsf6, St3gal4, St8sia4, Tab2, Taf1d, Tgtp1, Tmem234, Tmod3, Tomm7, Top1, Tpt1, Ubb,
Ubl5, Vmp1, Ybx1, Ywhaq, Zfp207, Zfx

Down-regulated or lower (444):
Ddx39b, Rpl7a, Cnbp, Mycbp2, Nsa2, Vbp1, Smarca2, Ralbp1, Pcnp, Kctd12, Rnf11, Psmd6, Nras, Ptma, Pabpc1, Rps3, Uqcrh, Ldha, Pttg1ip, Gm10845, Fryl, R3hdm1, Cpne3, Klf9, Pcbp1,
Ndufa9, Mapk14, Bcl10, Slc20a1, Use1, Shisa5, Ugdh, Gsto1, Qars1, Fam120a, Rbm3, Ptp4a1, Atp5if1, Dek, Pura, Rbbp7, Bcap31, Sar1a, Ociad1, Morf4l2, Baz1b, Lmo2, Pnrc2, Hspa9, Psap,
Odc1, Ddx5, Tnfaip8, Zfp36l2, Wsb1, Chrnb1, Rnf141, Psmb4, B2m, Gtf2e2, Ctnnb1, Cd24a, Pdhb, Zwint, Atp2a3, Cd93, Anapc5, Nucks1, Eif5, Socs2, AU020206, Hspd1, Jund, Eef1a1, Tmem123,
Eef2, Adipor2, Arhgdib, Ddx6, Sf3b2, Cnih1, Vps4b, Wnk1, Inppl1, Fosb, Sgk1, Slc39a7, Hprt1, Ccni, Dnaaf10, Surf4, Itsn1, Tpgs2, Srsf5, Ncor1, Glud1, Dennd5a, Rragc, Hnrnpk, Fam171a1,
Gnai3, Cript, Cops5, Crem, Selenof, H2az1, Hspa5, Morf4l1, Actr3, Klf6, Jtb, Lrrc59, Marchf5, Prpf6, Ppid, Cd164, Ubr4, Ccnd2, Mcl1, Selenot, Nono, Baz2a, Atp5mj, Cog6, Snx3,
Capza2, Kpnb1, Arglu1, Retreg1, Rrp1, Cmpk1, Hdlbp, Macroh2a1, Rdx, Slc50a1, Numa1, Zfp36l1, Sec61a2, Gabarapl1, Isoc1, Rps7, Fxyd5, Bltp3a, G3bp2, Adcy7, Lrrc8a, Glrx3, Tiparp, Isca1, Sumo3,
Rbm8a, Errfi1, Rsrp1, Ywhaz, Colgalt1, Pdrg1, Lats2, Capns1, Cdc42se1, Ctse, Nbr1, Galnt1, Igsf10, Lamp1, Ccdc6, Lrrc58, Spata13, Snrk, Rasd1, Ankrd33b, Ubp1, Rnf149, Ctsl, Larp1, Serpina3g,
Tspo, Bnip3l, Pds5a, Rpl3, Ctla2a, Nhp2, Dnajc8, Tpi1, Armcx2, Impdh2, Tmem43, Calm1, AW549877, Pgk1, Srp9, Ctsd, Ndfip1, Nde1, Sumo1, Psat1, Fam107b, Mtf2, Ifi211, Arl2bp, Sun2,
Ilf3, 2610005L07Rik, Ube2b, Rps2, Gm11847, Capn7, Mesd, Ppp2cb, Prdx4, Txn1, Klf4, Cpne1, Capza1, Plscr1, Arl6ip1, Rpl28, Rps4x, Fam98a, Ier2, Pcyox1, Park7, Fth1, Ruvbl1, Stmn1, Gorasp2,
Jun, Npm1, Paip2, Tsc22d1, Mat2b, Arl4c, Srsf11, Csnk1a1, Nipsnap2, Uba5, Hsd3b7, Dynll2, GM19558, Ctss, Tia1, Ly6c1, Nfya, Polr2m, Mat2a, Jarid2, Ssr3, Gga2, Adh5, Cnot1, Ptprs,
Atp5f1c, Rab24, Cct5, Calm2, Becn1, Sh3bgrl, Hnrnpm, Cdca7l, Tprg1l, Ubc, Lrba, Plp2, Rgs2, Maea, Cited2, Ik, Psmc2, Hmgn5, Anxa4, Ftl1-ps2, Ammecr1l, Ywhah, Ahcyl1, Tnpo3, Mrpl24,
Hmgn1, Pnp, Ddx17, Leprot, Nfe2l2, Ccng2, Ptov1, Rac1, Sptssa, Fnta, Rab5a, Sat1, Brox, Rad21, Ss18, Sec24c, Skic8, Laptm4a, Zbtb2, Acss1, Pdha1, Smc4, Hspa8, Serp1, Srsf7,
Gtf2b, Ran, Uhmk1, Eif3m, Upf3b, Gtf2i, Ppp1r15b, 4833439L19Rik, Basp1, Ifi27, Lonp2, Pcdha12, Sfr1, Eif2s3y, Zbtb20, Laptm4b, Bach1, Acaa2, Dnajb6, Nucleolin, Tuba1c, Ppa1, Hnrnpr, Emc6, Atf4,
Pisd, Eif1, Sft2d1, Nek7, Srrm1, Hnrnph3, Etnk1, Fkbp1b, Aldoa, Dusp1, Cast, Saraf, Rab5if, H3f3b, Rars2, Tspan32, Serinc3, Cct4, Ndufs2, Rtn4, Rpl10a, Rnf181, Scd2, Prdx1, Ppia,
Btg2, Pkm, Fkbp1a, Dnaja1, Tkt, Rack1, Atp6v1a, Mcfd2, Nfkb1, Esd, Cks2, Tial1, Myef2, Dr1, Tbl1xr1, Abcd3, Itm2b, Nptn, Cyfip2, Ndufv1, Dnajb2, Aldh2, Marchf6, Ap3d1, Lpp,
Pdk1, Atf1, Arid2, Ptpre, Cd1d2, Zfand5, Stk10, Prkar1a, Fads1, Son, Arf4, Trim25, Fos, Ifi203, Degs1, Slc12a2, Ppp2r5c, Pum2, Amd2, Vcp, Anxa5, Prpf8, Rpl6, Ca2, Rps18-ps6,
Slc1a4, Atp5f1a, Arf1, Tmem176b, Ilkap, Psma5, Cox7a2l, Gnas, Tuba1b, Srsf2, Snu13, Plk2, Mob1a, Hsp90aa1, Fbxo45, Dynll1, Cdc42, Qdpr, Eif2s3x, Rere, Azin1, Suclg1, Nup62, Rabggtb, Clk1,
Cd47, Dstn, 6430706D22Rik, Elovl5, Eif4a2, Gabbr1, Add1, Procr, Txnip, Cyp4v3, Aco2, Pcbd2, Ube2l3, Ptp4a2, Ndufs3, Hdgf, Laptm5, Gdi1, Frat2

Study: GSE1559
